BG-1012
Homo sapiens, Enrichr library LINCS L1000 Chem Pert Consensus Sigs

Set type: genes differentially expressed after treatment with a drug or compound
Resource: https://maayanlab.cloud/sigcom-lincs/#/Download

Up-regulated or higher (247):
CD99, CXADR, IFI27, PCGF2, MMP11, CUEDC1, PCP4, JAG1, PTGIS, COCH, GP1BB, FILIP1L, DAAM1, SULT2B1, IGF2BP3, DPH2, BASP1, PYCARD, KCTD12, PODXL, AKAP8L, CALD1, PBX3, A2M, KLHL27,
HLA-B, TIMP3, ATF3, CLIC3, MRPS16, PDLIM2, MKNK2, MZT2A, SCD5, CLNS1A, CLDN7, FXR1, CRABP2, ARHGDIB, BRD2, ZSWIM8, TRPM4, MYCL, SPARC, KIF15, EPS8L1, SAT1, CTSK, NINL, TYROBP,
ETV1, SORBS2, ACKR3, VWF, STXBP2, INAVA, CST7, GNAS, FLNA, IFIT1, SCD, SULF1, NPEPL1, PTGER4, TIE1, PER2, LCP2, ZKSCAN1, GOLM1, NR1H2, ZNF652, SCNN1A, CHD9, UBE2C, TBL1X,
ESR1, GPATCH8, SCGB2A2, GAS1, HOXC6, DACH1, PTGER3, PDCD4, SCUBE2, RAB25, MELK, ISL1, NCK1, REEP1, PLVAP, MYH11, GPR20, KLK10, HERC5, KRT23, TIMM9, IQGAP2, DLST, MTA1, SDF2L1,
SEMA3B, NAA15, COL9A2, ACSL3, PRRG4, FGF9, ST3GAL4, TSPAN1, GREM1, ASPN, COL10A1, PALLD, CEACAM1, CXCL9, NR2F2, LIPG, MPPED2, PLN, PLAT, MATN2, ACTA2, SPINT2, FABP4, FAM162A, CACNB2,
NT5C2, KANK2, TFF1, MSX1, CEACAM5, HNRNPA0, PDLIM3, SORD, CCL4, SEC62, NFATC3, FADS2, HLA-DQA1, VLDLR, KIF5B, HOXB7, GBP1, SMTN, MEIS1, RNF167, TAP2, CHRNA3, MAP2K6, DDX3Y, CCL5,
NKX3-1, DSP, SIDT2, NOP56, ISG15, RHOF, SLC46A3, ABCA5, ASAP2, BEX4, ARG2, SRP72, CDH1, TGFB1I1, CTSW, CXCL11, TACC1, KLK3, KDR, F2R, PRSS8, HLA-DRB1, CLDN4, ANXA3, COTL1,
ADGRE5, MFAP5, OAS1, FLT1, EFNB2, PDIA3, CTSZ, GIMAP4, PEG3, PCYOX1, LRRFIP1, KLF4, RDH11, PDE9A, SLC39A6, COG7, ESRP2, FMOD, RGS5, NME4, DPT, GZMA, VPS28, ARMCX2, CLDN3,
CDA, MFF, RSAD2, FGL2, TACSTD2, CLEC11A, CDS1, NEFH, INSR, PRKACB, C1QL1, THBS4, AOC1, SFRP1, LPP, COL15A1, THBS1, KLK11, IFIH1, TM9SF3, RGCC, CTNND1, SPARCL1, AHNAK2, SMCO4,
HSD11B2, ALDH1A2, CYTL1, DEGS1, CNN1, ALDH1A3, PBX1, S100P, GALNT3, FRZB, ESRP1, KLK2, HLA-DPA1, HSPG2, MMP12, FAM131A, CCNB1IP1, PAK1, ITGA4, PDE8B, GALNT11, GREB1

Down-regulated or lower (249):
ADAM28, ADAMTS1, AGT, AK1, AKR1C1, AKR1C2, AKR1C3, AMIGO2, ANOS1, ANPEP, ANXA4, APLP2, AQP1, AQP4, ATP2B1, ATP6V1B2, BAG3, BICC1, BIN1, C4BPA, CA2, CADM1, CAPNS1, CD163, CD44,
CDKN2C, CDO1, CEMIP, CEP170, CFH, CFI, CHI3L1, CHST2, CLDN10, CLEC5A, CLU, CNN3, CNR1, COL21A1, COL2A1, COMT, COPS7A, CP, CPA3, CRP, CTNND2, CXCL12, CXCL5, CYB5A, DAPK1,
DAZAP2, DCLK1, DEPP1, DHCR24, DHRS2, DNAJA3, DNAJB1, DNALI1, DOCK4, DOK5, DPYD, DYNLT1, EIF5, ENO1, EPHB6, EPS8, EXT1, F13A1, FABP7, FADS3, FAH, FCER1A, FCGBP, FCN3, FEZ1,
FGFR3, FLOT1, FOXG1, FUT8, FXYD5, GALNT10, GALNT14, GAP43, GFAP, GLUL, GMFB, GPR37, GSPT2, HABP2, HAMP, HAVCR1, HBD, HEY1, HLF, HMGN3, HMOX1, HOXD1, HP, HPCAL1, HSD17B2,
HSPA6, HSPA8, HSPH1, IGFBP4, IL13RA2, IL1R1, IL6, IL7R, ILF2, IPO13, JPT1, KCNJ15, KCNMB4, KCNS3, LAPTM4B, LBP, LGALS3, LMO3, LPAR1, LYVE1, MAGEA3, MAGEA6, MAGI2, MAMLD1, MAN1A1,
MAOB, MAP1A, MAPK13, MARCKSL1, MDFIC, ME1, ME2, MET, MKNK1, MMD, MMP19, MRTFB, MT1E, MT1F, MT1G, MT1H, MT1HL1, MT1M, MT1X, MT3, MYBL1, MYBPC1, NNMT, NOTCH2NLA, NQO1,
NRGN, NUP85, NXN, OGT, OXTR, PCOLCE, PDE4DIP, PDGFD, PEX5, PFKFB3, PFKM, PKM, PLA2G1B, PLCB1, PLP2, PLS3, POLR2I, PON3, POPDC3, PPP1R3C, PRDX6, PRKD3, PRODH, PRPS2, PUF60,
QPCT, RAB20, RAB29, RANBP1, RGS13, RHOBTB3, RIPOR2, RNASE1, RNF128, RRAS2, RUVBL1, S100A8, S100A9, SCGB1A1, SDC1, SDC4, SELENOP, SEMA5A, SFTPA2, SFTPB, SFTPC, SFTPD, SHB, SHC1, SIRT3,
SLC20A1, SLC34A2, SLC38A2, SLN, SNX7, SOX9, SPINK1, SPRED2, SST, ST18, STEAP3, STIP1, STUB1, SUPV3L1, SYNC, TATDN2, TBCB, TF, TFPI, TFPI2, TGFBI, TGFBR2, TMEM147, TMT1A, TMX1,
TNC, TNFAIP6, TNFRSF11B, TNS3, TPD52L1, TPSAB1, TPSB2, TRAF3IP2, TRAM1, TSC22D1, TSPAN13, TSPAN4, TSPAN8, TTN, TXNDC9, UBE2I, UBQLN2, VSIG4, WDR91, WNT5A, WTAP, ZBTB18, ZEB2, ZNF586
